# HACD3

Organism: Homo sapiens
Source: Harmonizome dataset CM4AI KOLF21J CRISPRi Gene Perturbation Atlas
Set type: gene perturbation
Association: gene-gene perturbation associations by differential expression of gene A following perturbation of gene B
Measurement: gene expression by RNA-seq

3-hydroxyacyl-CoA dehydratase 3.  (NCBI Entrez Gene Database, 51495)

Increased expression (254):
SERPINA10 CSTL1 KCNJ1 SLC15A5 ARHGAP36 FOLR3 NFAM1 LBP SPINT3 VAMP2 HCRTR2 BIRC3 GJB1 OR10A2 PLIN4 TMEM176B TMEM176A TNFRSF6B NXPH3 OR1A1 NDST4 MITF PNMA5 CASP4 MICALL2
TRPV5 CA4 TPSD1 MYL3 HES2 CYP4A22 KIAA1755 NKD2 FGF9 ACRBP CCDC83 BTBD16 TWIST1 MEIG1 PODNL1 GYS2 TNS4 RGPD4 KHDC3L SHE NPIPA3 NAA11 SLC37A2 PRDM13 MYO1A
CHML GALR3 RHOU CIMIP7 BNC1 SPRR2A FMOD FOXN4 PDC SLC2A5 ACSL5 SPMAP1 RASD1 ARMCX5-GPRASP2 CSAG2 VN1R1 ALX1 TEX53 LOC124903372 ZNF593OS TMEM238L NLRP2B TRIM75 ATP5MGL SPACA9
DEPP1 HTD2 FKBP6 PRG4 WNT9B TRIP11 LIPK LTC4S OVGP1 GJA9 TMPRSS11A TNFRSF13C SLC5A1 ZNF492 AP5S1 SACK1A GPR52 CD300LG RAB41 TSPO2 SBSN TCF23 BARHL1 GZMM IL6
DNASE2B MSX1 CBLN2 CKM FOXD1 SLC26A9 UBE2D1 WFDC8 AKNAD1 CHI3L1 CYP4F22 C16orf78 CDH12 CBX8 CYS1 TRIM55 AGXT2 LMOD2 GOLGA6B CPSF4L PCDHGB4 MYF6 TMEM132D HAMP RBMXL2
OR56A3 ADGRA1 GSTT2B KLHL1 SLCO2A1 CLRN1 P2RX1 LRRK2 CRHBP PRSS33 OR14J1 OTOP2 F13B MOBP GSC2 KLHL13 ZNF831 RIIAD1 NLRP14 SYNGR4 AMH EGR2 KLK7 KLK2 PRPH
SVOP HLA-DQA1 ANTXRL CHIT1 PTPN22 PRR35 USP35 ART4 RBP4 SULT1C3 ASAH2 RHAG ALLC KCNJ15 VCAM1 CHRM1 AQP10 GRAP2 TMEM45B SLCO1C1 R3HDML IRX4 PSTPIP1 LPO PPP1R12B
MST1R ADAM29 TGM1 C5AR2 TMIGD2 RUFY4 CPO PMP2 COL11A2 PLA2G4B CABP5 SP100 CAPN5 TMEM242 AURKC CORO1C NR1H3 MSL3 CDIPT MPLKIP PLA2G12A RPL22L1 RBPJ MST1 VPREB3
RAB24 CEP55 UNC119 SNCB PTAFR SLC1A2 ALG10B IL4I1 BDKRB1 HEMK1 ABCA2 HLA-A UBIAD1 TNMD MFSD2B MAMDC4 ABHD15 GRIA4 ELOA ATP5MC1 DMKN GFY OXCT2 ZWINT PITPNM3
SMC4 AHR ZCCHC8 FBXO48 EP400 AK6 CENPE SLC25A11 SLC30A7 TSPAN10 PFN1 SYS1 HAP1 MIOS ARMC8 NQO1 CSDE1 ZFP41 JPT1 MRPL44 UTP11 ST13 FBXO45 SLC29A2 PA2G4
OSBPL6 PQBP1 ST3GAL5 FA2H

Decreased expression (91):
- HACD3 (3-hydroxyacyl-CoA dehydratase 3)
- SKAP1 (src kinase associated phosphoprotein 1)
- BAZ1A (bromodomain adjacent to zinc finger domain 1A)
- NLRC4 (NLR family CARD domain containing 4)
- KIAA1614 (KIAA1614)
- ZNF888 (zinc finger protein 888)
- RPH3A (rabphilin 3A)
- TMEM130 (transmembrane protein 130)
- ECEL1 (endothelin converting enzyme like 1)
- KCNJ10 (potassium inwardly rectifying channel subfamily J member 10)
- PCDH19 (protocadherin 19)
- DCDC2 (doublecortin domain containing 2)
- ARL2 (ARF like GTPase 2)
- B3GALT4 (beta-1,3-galactosyltransferase 4)
- LYPD1 (LY6/PLAUR domain containing 1)
- C1orf87 (chromosome 1 open reading frame 87)
- ALOX15 (arachidonate 15-lipoxygenase)
- GLB1L (galactosidase beta 1 like)
- PRR22 (proline rich 22)
- SPMAP2L (sperm microtubule associated protein 2 like)
- TAS2R30 (taste 2 receptor member 30)
- PGAM2 (phosphoglycerate mutase 2)
- PCDHB4 (protocadherin beta 4)
- SERPINE1 (serpin family E member 1)
- FBXO4 (F-box protein 4)
- NWD1 (NACHT and WD repeat domain containing 1)
- ATG4A (autophagy related 4A cysteine peptidase)
- KCNMB1 (potassium calcium-activated channel subfamily M regulatory beta subunit 1)
- BRINP3 (BMP/retinoic acid inducible neural specific 3)
- KCNH4 (potassium voltage-gated channel subfamily H member 4)
- EPOP (elongin BC and polycomb repressive complex 2 associated protein)
- CDH26 (cadherin 26)
- EXOC1L (exocyst complex component 1 like)
- TPPP (tubulin polymerization promoting protein)
- TTLL13 (tubulin tyrosine ligase like 13)
- TMPRSS7 (transmembrane serine protease 7)
- STX11 (syntaxin 11)
- C9orf43 (chromosome 9 open reading frame 43)
- IGFBP3 (insulin like growth factor binding protein 3)
- SLA2 (Src like adaptor 2)
- TSGA10IP (testis specific 10 interacting protein)
- RASD2 (RASD family member 2)
- DDTL (D-dopachrome tautomerase like)
- TMEM47 (transmembrane protein 47)
- CIMAP3 (ciliary microtubule associated protein 3)
- CDH15 (cadherin 15)
- MELTF (melanotransferrin)
- TMEM154 (transmembrane protein 154)
- ZNF563 (zinc finger protein 563)
- HSD17B2 (hydroxysteroid 17-beta dehydrogenase 2)
- DUSP26 (dual specificity phosphatase 26)
- ARL6IP6 (ARF like GTPase 6 interacting protein 6)
- TEP1 (telomerase associated protein 1)
- DOC2A (double C2 domain alpha)
- NUF2 (NUF2 component of NDC80 kinetochore complex)
- DAAM1 (dishevelled associated activator of morphogenesis 1)
- ZNF770 (zinc finger protein 770)
- SLC30A9 (solute carrier family 30 member 9)
- RPGRIP1L (RPGRIP1 like)
- CCNF (cyclin F)
- KCTD9 (potassium channel tetramerization domain containing 9)
- MAPK1 (mitogen-activated protein kinase 1)
- SHTN1 (shootin 1)
- CES3 (carboxylesterase 3)
- SNAI1 (snail family transcriptional repressor 1)
- KNL1 (kinetochore scaffold 1)
- PIK3R5 (phosphoinositide-3-kinase regulatory subunit 5)
- OCRL (OCRL inositol polyphosphate-5-phosphatase)
- GFPT2 (glutamine--fructose-6-phosphate transaminase 2)
- DCAF15 (DDB1 and CUL4 associated factor 15)
- ELAC2 (elaC ribonuclease Z 2)
- TRNT1 (tRNA nucleotidyl transferase 1)
- AHNAK2 (AHNAK nucleoprotein 2)
- C1QTNF3 (C1q and TNF related 3)
- AOAH (acyloxyacyl hydrolase)
- CNTN2 (contactin 2)
- BTBD17 (BTB domain containing 17)
- LRRC3 (leucine rich repeat containing 3)
- GTF3C2 (general transcription factor IIIC subunit 2)
- ALYREF (Aly/REF export factor)
- MAFF (MAF bZIP transcription factor F)
- FBXL7 (F-box and leucine rich repeat protein 7)
- MRPL47 (mitochondrial ribosomal protein L47)
- E2F6 (E2F transcription factor 6)
- ZNF268 (zinc finger protein 268)
- PUM2 (pumilio RNA binding family member 2)
- TAF1 (TATA-box binding protein associated factor 1)
- CDC25A (cell division cycle 25A)
- ZBTB17 (zinc finger and BTB domain containing 17)
- HELZ (helicase with zinc finger)
- RFX4 (regulatory factor X4)
